Gene list: CPC019 PC3 6H-BRD-K43226598-10.0
Species: Homo sapiens
Database: Enrichr library LINCS L1000 Chem Pert
Set type: genes differentially expressed after treatment with a drug or compound
Resource: https://clue.io/

Up-regulated or higher (15):
- ADH5 (alcohol dehydrogenase 5 (class III), chi polypeptide)
- ALDH3B1 (aldehyde dehydrogenase 3 family member B1)
- APOE (apolipoprotein E)
- ARHGAP11A (Rho GTPase activating protein 11A)
- CCNC (cyclin C)
- CHML (CHM like Rab escort protein)
- CHRDL1 (chordin like 1)
- CLTA (clathrin light chain A)
- COL1A1 (collagen type I alpha 1 chain)
- EIF1AX (eukaryotic translation initiation factor 1A X-linked)
- HSD17B11 (hydroxysteroid 17-beta dehydrogenase 11)
- KLF9 (KLF transcription factor 9)
- LRPAP1 (LDL receptor related protein associated protein 1)
- NOTCH1 (notch receptor 1)
- PTK2B (protein tyrosine kinase 2 beta)

Down-regulated or lower (4):
CAPN10, CCDC81, DR1, MAPKAPK2
